Gene list: CPC002 PC3 24H-bromocriptine mesylate-10.0
Species: Homo sapiens
Database: Enrichr library LINCS L1000 Chem Pert
Set type: genes differentially expressed after treatment with a drug or compound
Resource: https://clue.io/

Up-regulated or higher (25):
ADH5 AK2 ANKRD12 APEH CCDC144A CD81 CEP76 CLN3 CLN5 CRY2 DECR2 DTL DUSP22 EP300 FAM120A GRN IFNA2 NKAPD1 PAX4 PLS1 PPIL2 PTPN12 RAP1GAP RSU1 SNCA

Down-regulated or lower (11):
ACRV1, IQCH, NTRK2, PPP6R1, USP7, NPAS2, TM9SF1, NRIP3, TCP10L3, EPB41L1, TAF6
